Epas1 Knockdown Sirna Endothelial GSE62974 1
Homo sapiens, Enrichr library RNAseq Automatic GEO Signatures Human

Study: GSE62974
Set type: genes differentially expressed between conditions of a GEO RNA-seq study

Up-regulated or higher (250):
ARL4D TMEM250 SLC25A20 IAH1 DERL1 CH507-42P11.8 GSDMC MCFD2 VAMP7 BOD1 RTCB ZSWIM4 SEPTIN10 AAGAB HMBOX1 C1orf115 PTPRF PTMS C1D ZBTB18 MSRB3 NPC1 ESYT2 PTPN21 ZBED4
RNF6 RABAC1 ITPRID2 TRMT112 HIC1 RABGGTB CD274 KATNAL1 SPIRE1 DDX10 RHOB H3-3A CPPED1 RASSF8 SGTA TUBB3 NLK RAB33B MTRF1L EYA3 UGCG CRK PNMA2 IL10RB SUN2
SLC31A1 KCTD9 RTL10 CHFR H3P6 SCAF1 KIT GADD45B SLC36A1 MED21 BIVM-ERCC5 C12orf57 PTRHD1 G3BP2 LSM7 SLC45A4 ANXA3 PTX3 ANKRD1 ADPRS B4GALT1 POFUT2 CYB561D1 TOMM20 TACSTD2
PPP4R1 GPRC5B HMGA2 AJUBA PRMT2 ANKRD52 CDK2AP2 TM9SF1 REXO1 FEM1B ZNF718 KHNYN NGRN FAM32A LZTFL1 PMM1 PLSCR4 BORCS6 RALY FARP2 SIK1 TGFB1I1 SEMA3A PTPMT1 ERCC5
RP11-697E2.7 MAPKAP1 CALD1 GOPC MAP2K4 CTB-50L17.10 FRG1 PTPN1 SRPRA RNASEL SLC39A9 PPP1CA TRAPPC4 HSP90AA1 RSL24D1 FAM168B TULP3 PCSK7 MGAT4A NFATC2 TNFRSF11B GFRA1 PSMC3 PPP2R1B PWWP2A
TADA3 KLHL9 PYGO2 INPP5K SOCS5 INPP5F BOK PPP1R3B LPIN1 RBMS3 GRK5 NR1H2 CEP170 UNC119B KCTD18 TMCC1 MEX3D COX6C GFUS SMUG1 BANF1 THAP1 TMEM65 WDR1 SEL1L
AIDA SOCS7 SMURF2 DHX16 CNN2 FRMD6 TP53INP2 TMEM106A KAT5 AFAP1 TUBB2B ASL NTN4 SBNO1 WDR70 SPPL2A KMT5A CCNC FKBP10 CNDP2 HYI ELAPOR2 PLEKHJ1 SMAP1 EDNRB
CYRIB PELI1 MET KLF2 SLK QDPR C6orf120 CCND3 PRSS2 RELL2 EEA1 SNAPC2 RRS1 MIEF1 PIP4K2A JUND RCN3 SEC62 DLGAP4 GLIPR1 PRRC2C CALU PDCD6 ALCAM STS
EIF3B ZFAND3 NRAS H1-10 WWC3 MBTPS1 GARS1 PJA2 FBXL12 NRBF2 RP11-343C2.9 TUBB2A CDCA4 UAP1 ARHGDIA STX12 BUB3 WWTR1 RRBP1 SUSD1 MCRS1 RBPJ PDIA4 ARL1 CREB3L1
SNCA PRDX5 VGLL4 KDM3A GATC XRCC4 PPP3CB KSR1 COPE LNPEP DNM1P47 PIP4K2B ELOA SON ZCCHC3 PTPN14 STAG2 MCL1 RCC2 TAPT1 PLS3 NFE2L3 RASA3 YIPF2 ZNF655

Down-regulated or lower (250):
AC093724.2, ACAD11, ACER2, ADAMTS4, ADAT2, ADHFE1, ANK3, ANKRD13A, ANO2, AP003419.11, AP4S1, ARHGEF37, ARID2, ARL10, ARSB, ARSK, ASB13, ATP11A, ATP8B2, BDH2, BOLA3, BPNT1, BPNT2, CCDC102B, CCDC138,
CCDC169, CCDC17, CCNE2, CDH12, CEP20, CEP295, CEP41, CEP68, CHAMP1, CHRNA10, CLDN10, CLDND1, CLYBL, CMC2, COPG1, COQ8A, CPA3, CPEB2, CPOX, CTC-575D19.1, CTSC, CXCL16, CYP26C1, DCUN1D4, DDHD2,
DDN, DEPTOR, DESI2, DGKE, DGLUCY, DIPK2A, DLAT, DNAJC16, EIF5A2, ELK3, EML1, EPAS1, EPHX3, ERP27, ETV3, EXOC3L2, FAM107B, FAM117B, FAM135A, FAM162A, FAM20A, FAM86C1P, FAN1, FBXO36, FBXO9,
FERMT1, FUNDC1, FURIN, FYCO1, G2E3, GATA6, GCNT2, GEMIN5, GK, GPR151, GPR180, GPR3, GRSF1, GTF2IP4, HEMK2, HK2, HOXD9, HSPE1-MOB4, ID2, ID3, IL1RAP, INPP5B, ISCA1, KIF16B, KRI1,
KRT18P4, L2HGDH, L3MBTL2, L3MBTL3, LAMB4, LFNG, LGALS9, LGR4, LIN52, LRBA, LRFN1, LUM, MAML1, MARK2P9, MDN1, ME2, MFAP3, MGAT5, MMP16, MPP2, MPZL3, MR1, MTARC1, MTFMT, MYRF,
MYSM1, N4BP2L1, NAE1, NBPF19, NDUFC1, NECAP1, NEK4, NEMF, NFATC3, NHSL2, NIF3L1, NOL4L, NSL1, NUDT6, OASL, OAZ2, OSBPL9, PAN2, PCCA, PCMTD2, PCNA, PDIK1L, PDZD8, PEG10, PEMT,
PER1, PER2, PHACTR4, PHC3, PHYHD1, PIGF, PIGP, PIK3R3, PLA2G4A, PLCXD2, PNP, PNPLA2, PNPO, POLB, POLR1F, POLR2A, PPM1B, PPP1R16B, PPP1R2, PPP6R3, PRKD3, PTCD2, PTDSS1, PTP4A1, PYGM,
QRFP, R3HDM1, RAB14, RASSF2, RBMS1, RFX5, RGS2, RLIG1, RMND5A, RND1, RNFT1, RNMT, ROPN1L, RP11-159D12.5, RP11-611O2.3, RPL21P119, RPRD1B, RPRD2, RUFY2, SCML1, SCML2, SERPINB1, SERPINB9, SHPRH, SIKE1,
SLC16A5, SLC18B1, SLC25A40, SLC39A6, SLC46A1, SLFN5, SMAD6, SMIM13, SNIP1, STEAP1, STPG1, STPG4, SUMO3, SUN1, TAF4B, TARBP1, TBC1D3K, TBPL1, TBX3, TFPI2, TGDS, TGFBR2, TGOLN2, THNSL1, TIMCC,
TMEM222, TMEM38B, TMEM64, TMEM9B, TOMM22, TOR1AIP1, TOX, TRIM5, TRMT13, TSEN2, TSPAN12, TSPAN13, TTC28, TUBB1, UBE2E2, ULK2, VWA5A, WNT4, ZFYVE9, ZNF25, ZNF30, ZNF318, ZNF346, ZNF542P, ZNF843
